# SARS-ddORF6_60Hour_23935999_GSE47961

Organism: Homo sapiens
Source: Harmonizome dataset GEO Signatures of Differentially Expressed Genes for Viral Infections
Set type: virus perturbation
Association: gene-virus associations by differential expression of gene following viral infection
Measurement: gene expression by microarray

Increased expression (300):
HES1, RYBP, DIMT1, PMAIP1, FNBP1, DUSP12, EGR1, SPAG9, ZNF433, FOS, SLC25A32, PISD, REL, MIDEAS, SUZ12, NFKBIZ, TRAF1, PRR15, UBE2Q1, PPM1D, HOMER1, SLMAP, GTPBP2, ST14, RASEF,
PDP1, RELT, SLC20A1, SLC25A25, FAM110D, SLC19A2, IER2, PPP1R10, ADPRM, KLF11, AKAP8, ZCCHC8, PWWP2A, ZSWIM6, KANSL1, LOC646626, MXD1, TIPARP, DMRTA1, DCUN1D3, PIM3, MYO9A, LGALSL, ARID4B, ESYT2,
RIPK2, PPP1R15B, CRAMP1, IFRD1, HCG18, ZMYM5, GADD45B, CXCL2, LOC729737, DENND4A, CPEB4, UBE2B, TBC1D3F, IRF2BP2, REV1, PGBD2, ALDH1A3, PCBP1-AS1, CHFR, BUD13, G0S2, SENP5, NBPF14, TRAPPC2B, JUNB,
FJX1, NFAT5, PRDM4, CD83, ZC3H12A, GUSBP15, FBXO46, H4C16, STK35, LOC727916, SPRY1, SETDB2, RPL11, TMBIM4, TNFAIP6, DUSP1, ZMYND15, TRIM25, PLAGL2, ING1, IRS2, IRF1, SCGB3A1, SLC11A2, SNX16,
CXCL3, ZNF181, RND3, ARRDC4, ZNF543, TRMT44, CHMP1B, H3C7, DUSP16, CELSR3, NFKBIA, CENATAC, ATF3, RRAGC, C11orf96, SRA1, ARL5B, PAOX, AEBP2, PARD6B, ODC1, CBFA2T2, HDAC4, TBC1D12, TENT5A,
GIT2, SACK1D, TSC22D1, SAP130, ZNF217, SSX2, RAB40C, ZNF140, PLD6, MMD, TNFSF9, KCNJ14, TSC22D2, PPP4R4, ZFP36, UBB, VPS13D, EIF5, NFKBIE, FOXC1, NBPF3, RAB9A, SMA4, PSPC1, TJP1,
ZNF274, SMG1, NR3C1, CGAS, CAPN3, AMOTL2, SAMD10, NCOA3, ZBTB43, TRAPPC8, LINC00239, ADAM8, FLJ31715, LINC00472, TET3, KCTD20, MARCHF5, NOCT, CWC25, NPC1L1, NPC1, FAM241A, GYG1, RAD1, ARHGEF7,
INO80, TIGD2, H1-4, MALAT1, HERC1, ARID3B, CFL2, TRABD2A, PRSS22, NAA16, EGR3, FOSB, SLC2A6, MOSMO, JUN, ALOX5AP, MAFF, NAMPT, HPS5, IL15, ZBTB24, H4C6, SIGLEC11, GZF1, PLEKHA4,
C3orf52, SLC25A13, POM121, GON4L, MCM9, PRPF38B, AJUBA, GTF2IRD1, SNX5, APOBEC3B, ZNF567, ELOVL7, SRSF3, OVOL1, CD58, TDG, JMY, TMEM51, H3C8, MAFG, TNFAIP3, ZRANB1, ASB7, RPS18, CPEB2,
VEZF1, DCP1A, ZNF266, LRRC37B, LURAP1L, UNK, DDIT3, YOD1, AFF4, RNF19A, TNFSF13, MATN1-AS1, BAG3, COG3, KIF1A, RBMS2, STX11, STX3, AFG2B, NR4A1, C8orf76, NR1D1, DEAF1, LBX1, SLC35F5,
VEGFA, IL10RA, ADAM17, RAB5A, DNAJB1, KLF2, MAP3K8, MTFMT, RMC1, ZNF202, PURB, HTATSF1P2, TLK2, TENT4B, TRIB3, HSPA6, RGS20, LOC399491, ZC3H12C, CXCR4, KLF4, CEBPD, NFKBID, TXNIP, E2F3,
ZDHHC11, ARHGAP23, DDX5, SLC30A1, POLM, NOL6, ZC3H4, SNHG12, PRRC2C, SMG1P1, KLF3, ARIH2, ARRDC2, RNF139, ZNF77, AKAP17A, GTF2H1, PMEL, ZNF26, FEM1A, IZUMO4, HIRA, EXOC8, ARHGAP27, ZCCHC2

Decreased expression (300):
LOC221272 CDKN2D AP3S1 GOLM2 PARK7 UBA5 NMB DAZAP2 PLXDC2 WDR12 TIPRL MEF2A SYTL2 FOCAD DYNC1I2 IDE DAD1 TBL1XR1 ULK2 GPR161 RECQL MRPL51 TMEM9 NIP7 STBD1
ENOX2 NDUFA7 KCTD9 PPT1 NSMCE1 VDAC2 ANAPC5 KPNA4 CLCC1 PSMB4 EID3 SEMA6D ATP6AP1L PSMA7 SEC61A2 CNOT10 RWDD2B TM7SF3 EED SPIN1 SMARCE1 TMEM208 CMC2 EMBP1 UGDH
NIPAL3 RAB5IF DUSP22 PIP4K2A MRPL58 GNG12 HEATR3 C2 REXO2 CDS2 ARMC10 PATZ1 CEP128 TOR1AIP2 BEND5 MRPL48 STK26 LOC100506922 MTPN RPAIN VPS41 GOT2 LRRC17 HLA-DMB MRPS11
TIMM8B TMEM41B SPATS2 MRPL39 SFTA3 GLOD4 DPH2 POLR3G PRMT2 ANKZF1 EXT2 NFYA CA5B SLC38A9 PWP1 COL4A6 ZNF232 GOLM1 SEM1 DCAF4 MCM4 LYRM2 GNPDA2 ABHD6 ZCCHC17
MRPS31 KLC1 LSG1 CKAP5 LANCL2 NETO2 VPS33A TIMM23 PHAX MRPL20 DCBLD2 STK39 RALB PDGFA AKR7A2 GEMIN8 LOC100133131 HNRNPAB TRUB2 PSMC3IP HDHD2 ZMAT2 PTPN11 UBE2E3 POLR2G
LEPROTL1 ZBTB8A SIRPA MRPS9 MINDY3 PAFAH1B2 TOP2B PWWP3B HNRNPA3 UBE2T RIPK3 COX16 AMACR MRPL52 SEMA4F FNTB LOC645166 GEMIN6 KPNA3 GALNT10 COG5 PEX11B TMEM203 CNOT6 ATPSCKMT
LOC100190986 RAP1GDS1 PAPOLA ARLN RRN3P3 RBFA MOB3B SERINC3 GRK5 ORMDL2 ARPC5 LARS1 MBOAT2 TBC1D1 SNRPD3 SEPTIN2 VKORC1L1 PITPNC1 ATP6V1E2 EDNRA RWDD4 COPS4 AP3M2 CSNK2A1 PSME3IP1
NDUFAB1 PRMT5 CNOT2 TFDP2 ARL3 EIF4A3 HACE1 FAABTP TARDBP INVS IMMP1L GALNT1 DDX6 IK ATR ZWINT BSND BRAP YWHAQ TIMM17A POLR1C EHD2 SSB METTL13 GART
ZNF271P REEP1 OSGEPL1 TBCA TSTD3P SLC25A17 VPS35 SERBP1 HARS1 LIMCH1 DTYMK RNF8 DHODH LARS2 FHDC1 RPA2 BROX MAGED1 ABRACL GTF2E1 VTN DYNC1LI2 ZFP64 PARS2 SLC40A1
CTNND1 RAET1E NBAS CSDE1 CMTM6 AP2B1 DHRS7B SLF2 AMD1 GFM1 NIT2 PREP TPI1 RUFY2 PDZD11 CASP2 SLIRP NUCKS1 TMED8 HMGN2P46 HEATR6 HLTF GTF2H4 ASPH HSBP1
PRDX4 SUPT7L CBFB MOB1A PRELID3A VPS8 CAPZA1 SEC61B BKGD ZNF812P NUP37 HMGB1 RARS1 TGFBI DR1 DYM INCENP FANCF KTN1 PPIA TOMM40L THYN1 MLH1 KCNMB4 FKBP1A
ARL8B CREBL2 ECHS1 MRPL47 DENND6A DOCK5 QTGAL SEPTIN11 LOC338620 ATP2B4 NFU1 EGFL6 SS18 CDKL3 CDCA5 PFN2 KLHL18 PSMC1 SKAP1 TRMT1L SLC71A2 E2F7 TRAPPC12 NMRK1 CDC16

Study: GSE47961
Link: http://www.ncbi.nlm.nih.gov/geo/query/acc.cgi?acc=GSE47961
